Netilmicin-41 mg/kg in Saline-Rat-Kidney-3d
Rattus norvegicus, Enrichr library DrugMatrix

Set type: genes differentially expressed in rat or human cells and tissues after a compound
Resource: https://ntp.niehs.nih.gov/drugmatrix/

Up-regulated or higher (317):
Atp5f1a, Luc7l2, Hadhb, Slc25a30, Eci3, Rps19, Irf2bpl, Scoc, Mrps25, Cox17, Cpq, Tmbim6, Slc4a4, Pts, Ctsd, Tomm20, Net1, Cdk1, Churc1, Pdia3, Hsd17b10, Dao, Lypla1, Bola3, Rps17,
Dlat, Map2k5, Atp5mc1, Rb1, Uqcrc2, Dapk1, Gucy1b2, Sult1c2a, Picalm, Hspa5, Zfp36, Anpep, Ndrg1, Gatm, Lrpprc, Tmed2, Col4a5, Apcs, Ywhah, Pgrmc1, Fbp1, Fermt2, Apoo, Ggh, Cnn3,
Ndel1, Gnai3, Vps4a, Acta2, Gldc, Gpx3, Mdh2, Msmo1, Slc25a25, Acsl4, Acadm, Hmgn1, Tuba1b, F3, Depp1, Rpsa, Slc25a3, Acly, Slc16a1, Psma2, Ifrd1, Sik1, Src, Atp5f1c, Ctbs,
Cdv3l1, Ripk4, Prelid1, Fads1, Fam20c, Cct2, Cycs, Etnk1, Dus1l, Rps20, Hspa8, Ppp2cb, Samm50, Plekhb2, Chchd3, Cops9, Dstn, Mcrip2, Acsl3, Umod, Fam120a, Htra1, Usp40, Mgat4b, Sod1,
Ipmk, Thnsl2, Fh, Egr2, Snx2, Idi1, Zfp354a, Rbp1, Hmgb1, Srsf5, Slc7a9, Ndufa5, Tfrc, Ptcd3, Atp1b1, Sephs2, Trak1, Ppp1ca, Plac8, Ccl2, H2az2, Pcca, Rpl10, Cxcl10, Suclg1,
Anapc11, Glb1, Cyp4a8, Defb1, Gadd45a, Spag9, Nptxr, Comt, Nomo1, Nubp1, Psmd2, Wbp2, Tgif1, Ubqln1, Cpeb4, Dcxr, RGD1565157, Ndfip1, Ugdh, G6pc1, Acy1, Tmem150a, Grhpr, Tagln2, Pdzk1ip1,
Nt5e, Ewsr1, Edf1, LOC685548, H1f0, Tarbp2, Sat2, Chpt1, Rida, Dusp5, Slc19a1, Anapc2, Tsc22d1, Cubn, Rpl35a, Pck1, Fbxw5, Egf, Msrb1, Akt2, Tpcn1, Irf7, Cox7b, Slc25a10, Spcs3,
Smtnl2, LOC103690178, Ldhb, Fth1, Fgf9, Hpn, Pxmp4, Egr1, Ccn2, Iah1, Eif5, Clcnka, Rbm8a, Tmem51, Serf2, Pnrc1, Cmbl, Hexa, Zfp638, Bhlhe40, Nlgn2, Ier2, Serp1, Sctr, Ndufb7,
Fmc1, Vmp1, Rps7-ps20, Atf3, Pmpca, Ciao2a, Cox5a, Lamp1, Akr1b1, Gdf15, Gc, Hspbap1, Ung, Ran, Xpo1, UGT1A6, Tgoln2, Per1, Ythdf3, Zfp36l1, Vdac2, Fxyd2, Arl6ip5, Id2, Aifm1,
Ncbp1, Pgk1, Crb3, Mpc1, Dusp11, Emc10, Hsd11b2, Timm13, Atp5po, Lyz2, Lactb2, Etfb, Rps5, Snw1, Rraga, Cyp51, Ddc, Cd36, Slc25a4, Aldh6a1, Bex3, Ctsh, Prkar1a, S100a4, Bsg,
Txnip, Junb, Fam111a, Hypk, Jun, Ybx1, Dio1, Hsd17b12, C7h8orf82, Tmem11, Gclc, Ehd1, Aspa, Sdhd, C5h1orf210, Abhd17c, Hao2, Hnrnpm, Rab11fip5, Cltc, Vps29, Ephx2, Nfe2l2, Cstb, Cbs,
Glrx3, Slpi, Psmb4, Atp5mf, Prdx1, Hadh, Klf9, Zfp36l2, Kti12, Ndufs2, Herpud1, Septin2, Rfk, Rpl32, Podxl, Rin2, Bkgd, Crat, Furin, Nrep, Ndufs6, Sdcbp, Pitpnm1, Fos, Tpt1,
Cisd1, Tmem252, Gsta3, Cx3cl1, Mgst1, Os9, Upb1, Psph, Lamtor4, Btg2, Mag, Fahd2a, Mif, Pacsin2, Gem, Degs1, Ugp2

Down-regulated or lower (283):
Rhoa, Mrps30, Cnot10, Minpp1, Atp6ap2, Tubb4b, Sfr1, Rnaset2, Ube2z, Psma6, Mrps7, Dynll2, Pgap6, Chmp5, Itm2c, Mrpl28, Babam2, Rack1, Ndufb8, Cib1, Atp5f1d, Tpd52l2, LOC690109, RGD1564906, Sec11a,
Zfx, Btbd1, Cpne3, Cnppd1, Wsb2, Clns1a, Prph, Rps6, Spp2, Ddx27, Tbca, Cdipt, Gdi2, Fbxo9, Ppcs, Ccl6, Tmed7, Gal, Pkig, Bdh2, Dhrs11, Copz1, Pxmp2, Macrod1, Cyp2e1,
Uxt, Selenof, Esam, Mrpl52, Cox19, Yae1, Cipc, Arl8b, Hmga2, Lcp1, Pgam1, Sf3b2, Uqcrh, Tmem176a, Ctsf, Hspe1, Rab11a, Prlr, Rnf128, Timm8a1, Micos10, Cinp, Eif2s1, Efr3a, Mrpl9,
Pccb, Col4a1, Rasl10b, S100a16, Agxt2, Lypla2, Sub1, Gbe1, Exosc5, Zfp330, Anxa1, Septin4, Retsat, Ndufv2, Rpl12, Immt, Plbd2, RT1-Da, Psma4, Taldo1, Txndc15, Acsm2, Chst10, Gk, Zswim8,
Dcn, Trpm7, Tln1, Gsta2, C1qbp, Espn, Rnf181, Abhd8, Hcfc1r1, Psmc2, Igfbp3, Plau, Pyroxd2, Atp6v1c1, Arpc1b, Ubxn6, Decr1, Pet100, Mrps24, Myh11, LOC302085, Use1, Bud31, Ddx1, Glyatl2,
Pfdn1, Rps11, Maf1, Ltbp4, Ankrd13c, Larp4b, Gars1, Lsm10, Smpd1, Acaa1b, Slc22a12, Glul, Bckdhb, Psmc1, Krt7, Prodh2, Fn3k, Selenop, Eif4g2, Urod, Usp5, Csde1, Dnajc9, Mrpl41, Ca2,
Tacr1, Thap3, Nr0b2, Echs1, Slc7a12, Cndp1, Necap1, Anp32e, Stx18, Fam98a, Itpa, Lias, Ldha, Gstt3, Hrg, Atp5pb, Ezr, Ei24, Mrps12, Asic3, Azi2, Mat2b, Tmem147, Ube2b, Hibadh,
Lhpp, Ppp4r1, Zfand6, Dnpep, Rtl8a, Nit1, Tmem50a, Mgat3, Cox7a2l, Gng13, Bri3, Mpnd, Ndufb5, Vps51, Ssna1, Aspg, Pttg1ip, Alas2, Prdx2, LOC364802, Slc17a5, Sparc, Psme1, Yipf5, Trappc1,
Mrfap1, Dohh, Guk1, Wfdc2, Tsen34, Ostf1, St3gal6, Ankrd46, Popdc2, Nedd8, Rheb, Pabir1, Fyttd1, Slc3a1, Npc2, Swi5, Tspan3, Epcam, Polr2i, Ccng1, Ddx24, Sec22b, Cltrn, Mrpl43, Jagn1,
Eef1b2, Cyb5a, Tns1, Plpp3, Psmg1, Clpx, Rps8, Slc48a1, Lmbrd1, Akr7a3, Ubl4a, Cul3, Hk1, Cd74, Abhd14b, Rarres2, Odc1, Selenbp1, Atp5mc3, Vrk3, Amfr, Bckdk, Fhl1, Sdhb, Pfdn5,
Tnc, RGD1561181, Lgalsl, Dpp4, Kdelr1, Pecr, Dusp7, Dhrs1, Ndufb10, Ldhal1, Ccdc47, Commd8, Cavin3, Sptbn1, Marchf6, Rps3a, Ttc1, Rab29, Zbed3, Acaa2, Arf4, Mrpl15, Fcgrt, Fbln5, Fcf1,
Gstp1, Stt3b, Trrap, Igfbp5, Cxxc5, Dram2, Rhot1, Mrpl42
